# 18β-Glycyrrhetinic acid_CFPAC-1

Organism: Homo sapiens
Source: Harmonizome dataset Tahoe Therapeutics Tahoe 100M Perturbation Atlas
Set type: drug perturbation
Association: gene-drug perturbation associations by differential expression of gene following drug perturbation
Measurement: gene expression by RNA-seq

18β-Glycyrrhetinic acid perturbation in CFPAC-1 cell line (Tahoe Therapeutics)

Increased expression (100):
- MT2A (metallothionein 2A)
- NDRG1 (N-myc downstream regulated 1)
- LAMA4 (laminin subunit alpha 4)
- RPL23 (ribosomal protein L23)
- LAMB3 (laminin subunit beta 3)
- ENO1 (enolase 1)
- AKAP12 (A-kinase anchoring protein 12)
- B2M (beta-2-microglobulin)
- EZR (ezrin)
- COXFA4L3 (cytochrome c oxidase associated subunit FA4L3)
- HLA-A (major histocompatibility complex, class I, A)
- LDHA (lactate dehydrogenase A)
- CALM1 (calmodulin 1)
- SPTBN1 (spectrin beta, non-erythrocytic 1)
- ATP1B1 (ATPase Na+/K+ transporting subunit beta 1)
- AHNAK2 (AHNAK nucleoprotein 2)
- LAMC2 (laminin subunit gamma 2)
- EIF1 (eukaryotic translation initiation factor 1)
- ERRFI1 (ERBB receptor feedback inhibitor 1)
- ANXA1 (annexin A1)
- RPS3 (ribosomal protein S3)
- PLOD2 (procollagen-lysine,2-oxoglutarate 5-dioxygenase 2)
- GBE1 (1,4-alpha-glucan branching enzyme 1)
- RPL11 (ribosomal protein L11)
- FAM110C (family with sequence similarity 110 member C)
- BZW1 (basic leucine zipper and W2 domains 1)
- ARHGAP5 (Rho GTPase activating protein 5)
- SMAD3 (SMAD family member 3)
- CALM2 (calmodulin 2)
- KRT19 (keratin 19)
- ITGA2 (integrin subunit alpha 2)
- BLZF1 (basic leucine zipper nuclear factor 1)
- NFKBIZ (NFKB inhibitor zeta)
- GRB10 (growth factor receptor bound protein 10)
- MAP4K4 (mitogen-activated protein kinase kinase kinase kinase 4)
- KLF6 (KLF transcription factor 6)
- ANXA2 (annexin A2)
- ZSWIM6 (zinc finger SWIM-type containing 6)
- RPL37A (ribosomal protein L37a)
- ABL2 (ABL proto-oncogene 2, non-receptor tyrosine kinase)
- APLP2 (amyloid beta precursor like protein 2)
- NPM1 (nucleophosmin 1)
- FAM13A (family with sequence similarity 13 member A)
- SFTPA2 (surfactant protein A2)
- RPS19 (ribosomal protein S19)
- SGMS2 (sphingomyelin synthase 2)
- BACE2 (beta-secretase 2)
- HSP90AA1 (heat shock protein 90 alpha family class A member 1)
- HNRNPH1 (heterogeneous nuclear ribonucleoprotein H1)
- RACK1 (receptor for activated C kinase 1)
- GOLGB1 (golgin B1)
- RPS17 (ribosomal protein S17)
- VEGFA (vascular endothelial growth factor A)
- MXI1 (MAX interactor 1, dimerization protein)
- MAP1B (microtubule associated protein 1B)
- SERPINA1 (serpin family A member 1)
- FOS (Fos proto-oncogene, AP-1 transcription factor subunit)
- MTSS1 (MTSS I-BAR domain containing 1)
- JAK1 (Janus kinase 1)
- KDM3A (lysine demethylase 3A)
- TFPI (tissue factor pathway inhibitor)
- ELF3 (E74 like ETS transcription factor 3)
- RPL12 (ribosomal protein L12)
- ATP2B4 (ATPase plasma membrane Ca2+ transporting 4)
- LCN2 (lipocalin 2)
- ZMIZ1 (zinc finger MIZ-type containing 1)
- MMP14 (matrix metallopeptidase 14)
- FTL (ferritin light chain)
- SERPINB9 (serpin family B member 9)
- NAP1L1 (nucleosome assembly protein 1 like 1)
- CTNNA1 (catenin alpha 1)
- RPL37 (ribosomal protein L37)
- CSNK1A1 (casein kinase 1 alpha 1)
- ASPH (aspartate beta-hydroxylase)
- DCBLD2 (discoidin, CUB and LCCL domain containing 2)
- SF3B1 (splicing factor 3b subunit 1)
- FLNB (filamin B)
- IRS2 (insulin receptor substrate 2)
- HSPA5 (heat shock protein family A (Hsp70) member 5)
- SERINC1 (serine incorporator 1)
- SACK1A (scaffolding CK1 anchoring protein A)
- ESYT2 (extended synaptotagmin 2)
- MKNK2 (MAPK interacting serine/threonine kinase 2)
- SH3KBP1 (SH3 domain containing kinase binding protein 1)
- SAMD9 (sterile alpha motif domain containing 9)
- INTS6 (integrator complex subunit 6)
- TAGLN2 (transgelin 2)
- SEPTIN2 (septin 2)
- ALCAM (activated leukocyte cell adhesion molecule)
- TES (testin LIM domain protein)
- RPS12 (ribosomal protein S12)
- CSTB (cystatin B)
- TOP2A (DNA topoisomerase II alpha)
- RPL31 (ribosomal protein L31)
- RPS24 (ribosomal protein S24)
- SRSF5 (serine and arginine rich splicing factor 5)
- TFPI2 (tissue factor pathway inhibitor 2)
- GNAI3 (G protein subunit alpha i3)
- VIM (vimentin)
- ANGPTL4 (angiopoietin like 4)

Decreased expression (100):
- ERO1A (endoplasmic reticulum oxidoreductase 1 alpha)
- PARD3 (par-3 family cell polarity regulator)
- HLA-B (major histocompatibility complex, class I, B)
- MUC4 (mucin 4, cell surface associated)
- ACTG1 (actin gamma 1)
- SEMA3A (semaphorin 3A)
- FNDC3B (fibronectin type III domain containing 3B)
- ARHGAP26 (Rho GTPase activating protein 26)
- PTMA (prothymosin alpha)
- PATJ (PATJ crumbs cell polarity complex component)
- MMP7 (matrix metallopeptidase 7)
- RNF213 (ring finger protein 213)
- RTN4 (reticulon 4)
- DDX60L (DExD/H-box 60 like)
- PTPN12 (protein tyrosine phosphatase non-receptor type 12)
- NPEPPS (aminopeptidase puromycin sensitive)
- NT5C2 (5'-nucleotidase, cytosolic II)
- BMPR2 (bone morphogenetic protein receptor type 2)
- STAT3 (signal transducer and activator of transcription 3)
- SCD (stearoyl-CoA desaturase)
- CCNL1 (cyclin L1)
- UBE2H (ubiquitin conjugating enzyme E2 H)
- PCDH7 (protocadherin 7)
- FUT8 (fucosyltransferase 8)
- TPM1 (tropomyosin 1)
- MX1 (MX dynamin like GTPase 1)
- KANSL1 (KAT8 regulatory NSL complex subunit 1)
- SLC12A2 (solute carrier family 12 member 2)
- TAPBP (TAP binding protein)
- NHS (NHS actin remodeling regulator)
- AKAP13 (A-kinase anchoring protein 13)
- TBL1XR1 (TBL1X/Y related 1)
- CD55 (CD55 molecule (Cromer blood group))
- DHX15 (DEAH-box helicase 15)
- S100A6 (S100 calcium binding protein A6)
- MAML2 (mastermind like transcriptional coactivator 2)
- TMEM165 (transmembrane protein 165)
- SPAG9 (sperm associated antigen 9)
- OSMR (oncostatin M receptor)
- MX2 (MX dynamin like GTPase 2)
- STRN3 (striatin 3)
- MACC1 (MET transcriptional regulator MACC1)
- PLAT (plasminogen activator, tissue type)
- SLC7A11 (solute carrier family 7 member 11)
- DST (dystonin)
- RBPJ (recombination signal binding protein for immunoglobulin kappa J region)
- FHIP1A (FHF complex subunit HOOK interacting protein 1A)
- CXCL8 (C-X-C motif chemokine ligand 8)
- WWC1 (WW and C2 domain containing 1)
- GNB1 (G protein subunit beta 1)
- ACTN4 (actinin alpha 4)
- INSIG1 (insulin induced gene 1)
- RAB6A (RAB6A, member RAS oncogene family)
- BCL2L1 (BCL2 like 1)
- JMJD1C (jumonji domain containing 1C)
- GPCPD1 (glycerophosphocholine phosphodiesterase 1)
- TMOD3 (tropomodulin 3)
- CP (ceruloplasmin)
- RSAD2 (radical S-adenosyl methionine domain containing 2)
- CDK6 (cyclin dependent kinase 6)
- MCU (mitochondrial calcium uniporter)
- NPC1 (NPC intracellular cholesterol transporter 1)
- ADAM9 (ADAM metallopeptidase domain 9)
- MACF1 (microtubule actin crosslinking factor 1)
- GSK3B (glycogen synthase kinase 3 beta)
- PDIA3 (protein disulfide isomerase family A member 3)
- SYNE2 (spectrin repeat containing nuclear envelope protein 2)
- INPP4B (inositol polyphosphate-4-phosphatase type II B)
- NUP58 (nucleoporin 58)
- WAC (WW domain containing adaptor with coiled-coil)
- CFLAR (CASP8 and FADD like apoptosis regulator)
- TC2N (tandem C2 domains, nuclear)
- CD2AP (CD2 associated protein)
- SLC4A4 (solute carrier family 4 member 4)
- JUP (junction plakoglobin)
- RAB11FIP1 (RAB11 family interacting protein 1)
- IFI27 (interferon alpha inducible protein 27)
- NCKAP5 (NCK associated protein 5)
- PKM (pyruvate kinase M1/2)
- NRP1 (neuropilin 1)
- TSC22D2 (TSC22 domain family member 2)
- NFAT5 (nuclear factor of activated T cells 5)
- WARS1 (tryptophanyl-tRNA synthetase 1)
- ZFAND3 (zinc finger AN1-type containing 3)
- ASH1L (ASH1 like histone lysine methyltransferase)
- UBE2K (ubiquitin conjugating enzyme E2 K)
- PTK2 (protein tyrosine kinase 2)
- F3 (coagulation factor III, tissue factor)
- RBM47 (RNA binding motif protein 47)
- NFKB1 (nuclear factor kappa B subunit 1)
- ANXA11 (annexin A11)
- PMP22 (peripheral myelin protein 22)
- PDLIM5 (PDZ and LIM domain 5)
- DPYD (dihydropyrimidine dehydrogenase)
- MUC5AC (mucin 5AC, oligomeric mucus/gel-forming)
- HMGCS1 (3-hydroxy-3-methylglutaryl-CoA synthase 1)
- DIP2C (DIP2 acetate--CoA ligase C (putative))
- SREBF2 (sterol regulatory element binding transcription factor 2)
- C6orf132 (chromosome 6 open reading frame 132)
- ACTR3 (actin related protein 3)
